# Genes Up-Regulated In Influence Of REST Knock Down On Expression In HdhQ109 HD Mice GSE42107

Organism: Mus musculus
Source: Enrichr library HDSigDB Mouse 2021
Set type: gene signatures collected for Huntington's disease research
Resource: https://www.hdinhd.org/

Genes (50):
- Acvrl1 (activin A receptor, type II-like 1)
- Agxt (alanine-glyoxylate aminotransferase)
- Bckdk (branched chain ketoacid dehydrogenase kinase)
- Borcs5 (BLOC-1 related complex subunit 5)
- Ccl28 (C-C motif chemokine ligand 28)
- Cdh18 (cadherin 18)
- Crhr1 (corticotropin releasing hormone receptor 1)
- Ctbp2 (C-terminal binding protein 2)
- Dck (deoxycytidine kinase)
- Ddrgk1 (DDRGK domain containing 1)
- Dido1 (death inducer-obliterator 1)
- Dlgap2 (DLG associated protein 2)
- Dock4 (dedicator of cytokinesis 4)
- Eps8l1 (EPS8 signaling adaptor L1)
- Esco1 (establishment of sister chromatid cohesion N-acetyltransferase 1)
- Fam110a (family with sequence similarity 110, member A)
- Helz (helicase with zinc finger domain)
- Hmgcs2 (3-hydroxy-3-methylglutaryl-Coenzyme A synthase 2)
- Itm2a (integral membrane protein 2A)
- Kdm4a (lysine (K)-specific demethylase 4A)
- Kif22 (kinesin family member 22)
- Lrch2 (leucine-rich repeats and calponin homology (CH) domain containing 2)
- Myl12b (myosin, light chain 12B, regulatory)
- Nemp2 (nuclear envelope integral membrane protein 2)
- Neu4 (sialidase 4)
- Nfic (nuclear factor I/C)
- Nrxn3 (neurexin III)
- Nsl1 (NSL1, MIS12 kinetochore complex component)
- Oxgr1 (oxoglutarate (alpha-ketoglutarate) receptor 1)
- Pcdh8 (protocadherin 8)
- Pcdha6 (protocadherin alpha 6)
- Pdcl2 (phosducin-like 2)
- Peli3 (pellino 3)
- Pigc (phosphatidylinositol glycan anchor biosynthesis, class C)
- Pld5 (phospholipase D family member 5)
- Ptp4a3 (protein tyrosine phosphatase 4a3)
- Rbbp8nl (RBBP8 N-terminal like)
- Rcc2 (regulator of chromosome condensation 2)
- Rhoj (ras homolog family member J)
- Rpph1 (ribonuclease P RNA component H1)
- Sap18 (Sin3A-associated polypeptide 18)
- Spib (Spi-B transcription factor (Spi-1/PU.1 related))
- Stxbp5l (syntaxin binding protein 5-like)
- Syngap1 (synaptic Ras GTPase activating protein 1 homolog (rat))
- Tbccd1 (TBCC domain containing 1)
- Thop1 (thimet oligopeptidase 1)
- Tubb2a (tubulin, beta 2A class IIA)
- Txndc15 (thioredoxin domain containing 15)
- Vgll4 (vestigial like family member 4)
- Xtbd1 (XRN2 binding domain containing 1)

Study: GSE42107
